Organism: Homo sapiens
Source: Enrichr library RummaGEO DrugPerturbations 2025
Set type: genes differentially expressed after treatment with a drug or compound
Resource: https://rummageo.com/

Up-regulated or higher (519):
SYT8, PIK3AP1, PILRA, CMTR1, HLA-B, TRIM69, NKX3-1, TNFAIP2, CKS1B, PCDH1, RND3, CD274, CALR, GRIP2, CSF1, PTPRQ, PDIA4, RAD54L, TIAM2, CDK18, IL12A, C8orf44-SGK3, SGPP2, PARP14, TRIML2,
NKAIN1, FOXM1, TRIM21, ACRV1, XRCC1, LCE5A, TNFRSF12A, GCA, MUC5AC, INHBA, SUV39H1, TRANK1, CYP27B1, CCN2, PSME2, TRIP13, KIAA1217, UCN2, NOD2, FNDC5, XAF1, IL11, ITGBL1, KRTAP20-2, PADI1,
FTSJ1, SAMHD1, ADAP1, GLIPR1, RTP4, LAMC2, CCR1, PVR, CSF2, PORCN, C1S, PTGES, DRAXIN, METTL1, B2M, PML, GTPBP1, ITGB7, FIRRM, PERM1, IFIT3, THBS1, ANLN, TPM1, NF2,
IFIT1B, ID2, GBX2, IFNB1, TNF, KRT16, APOL3, CTSS, LGALS9, ABL2, PCDH10, GBP2, SH3D19, FRMPD4, PLAT, JPH2, NFATC2, EPHA2, CDCP1, PAQR5, DTL, IFIH1, TIMELESS, LAP3, CAV1,
TMEM229B, LY6E, TNFSF10, HBEGF, GPR39, ITGB2, DKK1, RIGI, BUB1B-PAK6, MASTL, KLHL38, SAMD9, FOSB, RAD51AP1, PLAUR, EME1, LTBP3, DES, COTL1, CPA4, C5orf46, SEMA3D, PRPF38B, CHURC1-FNTB, SH2B3,
FST, MCF2L, PHF19, SERPINE1, ETV7, CR1L, SAMD9L, GMPR, IL18BP, PRSS51, TXNIP, LAMB3, NOP56, FASN, C6orf58, HAPLN3, LHX6, SCN2B, IRF9, ADAR, TUBA1B, KCNQ4, OAS1, PRR16, IFI35,
SPANXB1, RTKN2, GMNN, ISG15, MYLK2, SPOCD1, SEC14L2, TRIM25, MYD88, WNT7B, RBPJL, ABLIM2, CHAF1A, CCL26, ADPRHL1, EVI2B, LILRA6, NUGGC, SLC1A3, HFE, C4B_2, BOC, E2F7, CCL2, TGIF2-RAB5IF,
BMP2, SLC25A15, RXRG, CEACAM1, FSTL3, SLIT2, PNPT1, NAV3, OASL, RNF121, CLDN1, FOSL1, TCOF1, USP18, CCL5, EHD4, HLA-F, TBC1D3K, C1R, HLA-E, DYSF, SLC19A1, DDX60, CSRNP1, RSAD2,
TAL1, DDX60L, NGFR, PINLYP, AMTN, APOBEC3B, RASGRP3, AFF2, XIRP1, BDKRB2, ADAM19, GJA10, ZNF530, MATN1, RRAD, WNT10B, KSR2, DDIAS, MICB, C4orf54, PLEKHA6, PAPPA, LOXL2, FMNL1, IRF4,
ITGA3, EPSTI1, TRMT44, FN1, ERLN, HMGA1, CD82, FEN1, CDC25A, KLF10, XDH, MTCL1, TRIM5, HRNR, PMP22, SLC15A3, COL7A1, IFITM1, SERINC4, IRF7, HLA-A, GPR176, KIF6, POU2F2, PLA2G4C,
ATP4A, IFNL1, AIM2, IFNL3, MSMP, TNFAIP3, CD44, TUBB4B, FBXO39, PLAAT4, MX1, IFI27, RAET1L, PLSCR1, NCOR2, EML1, HLA-C, STAT2, APOL1, ATL1, PAX8, SECTM1, SLC25A28, C3, RND1,
CTPS1, PDGFB, AOX1, PLGLB2, ZBTB32, IPO4, LIMS3, H4C15, TRIM22, DIAPH3, IFIT1, CIP2A, HROB, STC1, EIF2AK2, GBP4, CPNE7, VDR, NCF2, CEP72, CDCA5, SUGCT, SGK1, HRH2, DUSP5,
PDCD1LG2, ITGA5, ADAMTS16, NOCT, PFKFB4, CLU, LIMA1, HLA-G, LYPD1, PSMB8, FRMD6, HSH2D, NPTX1, SPATS2L, UBA7, RFC3, ADAMTS20, VCAM1, MC5R, CPT1B, RANGAP1, FANCI, TMEM158, C3orf52, VEGFC,
FBXO32, PLAU, KRTAP1-5, BRCA2, LGALS3BP, DDO, RAB11FIP1, SYT12, GADD45B, CRYZL2P-SEC16B, KLHDC7B, SMIM45, IGFBP6, PSMB9, ZC3HAV1, CALY, SPARC, SLAMF7, IFI6, PARP10, TNFRSF9, ARL9, CMPK2, TFPI2, ERCC2,
PARP12, CD163L1, KRT79, TIMP3, HERC5, COL4A1, TXNRD2, CXCL10, PTGS2, ENTHD1, NEURL3, KIF2C, KRT80, NCAPH, OAS3, TMEM132D, LRRN3, F3, IFIT5, HKDC1, ASF1B, COL13A1, TENT5A, MEOX1, NUAK2,
SLC14A1, CXCL11, UBE2L6, HELZ2, MAMLD1, POLR1G, SLC16A2, COL4A2, ESM1, METAP2, ZNF107, LPXN, RUFY4, PARP9, CD68, CFB, CEACAM19, DDI2, FAM167A, ANGPTL1, CSPG4, ZNF85, ARHGEF16, PATL2, IFITM3,
GBP5, ZWINT, EBI3, PLOD1, PEDS1-UBE2V1, RTL9, THEMIS2, WDR62, MCM7, MLKL, PLA1A, CCND1, TJP2, SERPINA1, TAS1R3, ZNFX1, NEDD8-MDP1, ANKRD1, IL4I1, IFI44, S100A2, SEC16B, OAS2, RHOXF2, DTX3L,
IFI44L, BIRC3, TDRD7, IL12RB1, BATF2, MCAM, ROBO4, FZD4, TAC1, SHFL, PLEKHA4, SLC16A6, TPTEP2-CSNK1E, CHRNA1, NOTCH2NLR, SP8, SEC14L3, AHRR, COL10A1, STARD13, LONP1, IL15RA, IFNL2, MX2, LAPTM5,
SPHK1, EDN1, ADAMTS6, ZNF93, CDH6, FCMR, S100A3, AXL, ZMYND12, TRIM14, CXXC1, IER3, BIVM-ERCC5, LTA, C3AR1, FRMD5, ICAM4, PPM1K, ATXN7L2, FLOT1, KCNH1, POLA2, TUBA4A, BRIP1, IFI30,
CALB2, HERC6, FZD8, PDZRN3, RXFP1, MCM8, NFE2L3, NR1D1, SLC22A4, HNRNPA1L2, STAT1, CCDC194, ELFN2, ITGAM, SCO2, IRAK2, DVL1, BST2, KLF4, TRAF1, IDO1, TSSK2, NLRC5, INSL4, MMP13,
STX1A, GBP1, RTL3, MEGF6, SP100, IL7R, DHX58, TGM2, OTOF, CYP1A1, DHX34, DBF4B, EPHB2, PSMC3IP, TNFAIP6, SPANXA2, IFIT2, POLK, PLCG2

Down-regulated or lower (402):
AKR1C1, TSC22D3, SCARF2, PROS1, AMIGO3, DDIT4, ABCA2, ACADL, RBM38, NPRL3, COL14A1, IGFBP5, ANTXR1, KCTD12, SESN3, ZMAT3, SPIRE2, AMER2, SOSTDC1, SDC2, NEBL, CETN2, ITGAV, FREM1, MZT2B,
COL21A1, MATN2, GSN, RNF130, PCYOX1, PRKCA, AKR1B10, ATP6V0D2, KDELR3, EIF3CL, HMGCS1, MFSD6, RIMS3, TDRD9, LRRC75B, ENTREP3, DKK2, ZFP36L1, SCN1A, FASN, RAB2A, PCDHA10, OLFML2A, SCD, UNC5B,
CDH23, TM7SF2, LEF1, DDR2, ARHGAP9, PRTN3, LMBRD1, TRIB2, PDK3, SLC26A2, RCAN3, PCP4L1, SMIM14, DGKI, SBSPON, ELOVL5, CYP1B1, PSD3, ALKBH7, GLTP, CHST8, ALDH3A2, ARL6IP5, TMCC3, ITPRIPL2,
OSBPL1A, INAFM1, CMTM4, ERMN, KIAA0232, PHOSPHO1, NDRG2, SERINC5, S100A9, DCN, SCAND1, SH3BGRL, HEY1, GPRC5C, TXNRD1, TPD52L1, PDE3A, ALDH1A3, DEPTOR, SLC17A5, CHST6, TLE2, TMCC2, MMP28, RABAC1,
FTL, SKAP2, SCD5, INSIG1, GPM6B, TFF3, CHRD, MMP1, CD46, PRKX, ITGB4, NFE2L2, CHCHD10, SEL1L3, RAB31, CORIN, PSAT1, ACSS2, PRKCB, NKX2-8, NLGN4X, CCPG1, SNTB1, RPRM, SLC66A3,
CAPN9, ZNF709, KLHL5, PTCH1, SLC7A11, RAB11FIP4, GPR153, PPP1CB, SERPINI1, RGS19, OPRL1, MSANTD3-TMEFF1, LPAR3, GSK3B, SOS2, DST, TTC3, ANGPTL2, KLHL24, UBL4A, SGTB, CMKLR2, RNF144B, FZD1, ELAPOR1,
CYBA, BNIP3L, SCUBE3, SACK1H, CRIP2, APOD, SQLE, FADS2, LYNX1, CYBRD1, SRRM3, RTN4, TMEM8B, RAB3IP, SYNGR3, GOLGA8T, SYT17, CDK19, CLDN22, ERP27, BSPH1, CALU, TUB, SORCS3, CPE,
CHRFAM7A, MAGED2, SLC44A1, DIO2, ZDHHC23, DLL1, MSI2, TMEM170B, EDIL3, TLCD4, CLIC4, EPHX1, SLC25A1, PANX2, ABLIM1, FMNL3, ZBTB7C, ANG, MIB2, HES6, HDAC4, ARHGEF37, NXPE3, MOB3B, ENPP4,
NDST3, SLC2A10, KCNE3, OPLAH, NUDT8, VAT1, RCAN2, TP53INP1, RNPEPL1, MAGED1, DLEC1, MXI1, CD302, PCDHA3, IDI1, ABCA7, GCLM, ENPP2, SLC48A1, ENDOG, STOML3, AHNAK, PMEPA1, ISYNA1, HHIP,
PLS1, PRR7, F11R, SOX18, DEPP1, HMX1, LINC02798, ASAP3, LUM, DSTN, BBLN, GSTA4, MXD4, SOX21, MIMS2, PIR, IBSP, TRIM2, PCDHB16, HOMER2, UBE2Q2, ITGA6, GFRA1, NIBAN1, CADPS,
RHOQ, PRXL2A, C11orf71, FDFT1, ATG9B, ENPP5, POSTN, RPL17-C18orf32, VGLL4, ZDHHC2, H3-3B, ATP8A2, SMAD9, GDF15, RGS6, TSPAN7, ARB2A, PRR15, BCAT1, MTURN, LYNX1-SLURP2, FDPS, CEND1, IGF1, TSPAN13,
MSMO1, SLC29A2, RASL11A, DHCR24, TSPO, DPYSL2, FABP3, FTH1, SH3BP5, MVD, DLX6, REEP6, TLCD2, LPGAT1, CERK, RNASE4, MMP12, PIK3R2, ATF4, LMBR1, CDH5, SCN9A, WNT4, AGAP1, STON1,
DDAH2, TNNI3, CLIC5, KLHL36, ZCCHC24, SIX5, SLC67A1, FOS, APOL4, MEGF8, ADGRV1, COL23A1, SMPDL3B, NQO1, ELSPBP1, MYORG, SRGAP2C, RALGPS1, TENM1, AIF1L, PAPSS2, DIPK2A, LRP12, PPA2, PHKB,
FLRT3, ADAT3, DOCK11, EGR1, EVA1B, CFAP206, BCL2L11, MARCHF2, SOAT2, ACLY, HMGCR, TIAM1, NDP, MAP3K20, FGF10, C11orf21, HMOX1, LGALS9C, LAMA4, ENTPD1, URI1, CYP51A1, PTPRN2, OLFM4, ZNF219,
NFASC, STMN2, MMP11, BAALC, EID1, CA5B, IDH1, FAM114A1, KLF2, SEMA3G, RAB6A, PLA2G3, COL11A1, BOK, LGR4, MOGAT2, MISP3, JUP, SLC29A4, RASD1, RAI14, SYCP2, EFHD1, NT5M, VIM,
TMC1, SREBF1, PDE4A, RGS7BP, NEO1, NRXN3, ARHGEF3, LGALS3, PLEKHS1, TMOD3, OLFM1, TPT1, ECH1, ARPC1B, IGSF3, PCSK9, KRT13, VCAN, MUSK, TIPARP, TMEM106B, CHST2, MPZ, OLFML2B, OTX1,
XPOT, CYRIA

Gene list: GSE111247 11 V 1 TEMOZOLOMIDE HUMAN
Study: GSE111247
